Organism: Homo sapiens
Source: Enrichr library HDSigDB Human 2021
Set type: gene signatures collected for Huntington's disease research
Resource: https://www.hdinhd.org/

Genes (397):
AAMP, ABCC2, ABL1, ACTG1, ACTN1, ADSS1, AFAP1L1, AGTRAP, AKNA, AKT1, AKT1S1, ALB, ALDH2, ALK, ALKBH6, AMOT, AMOTL1, ANTXR2, ANXA6, APOA2, APOC3, APOE, APP, ARHGEF11, ARID5B,
ARL4D, ARMCX3, ARRB1, ASH2L, ATP1A1, ATP6V1H, ATXN1, ATXN1L, B2M, BACE1, BARD1, BCR, BIRC2, BIRC3, BIRC5, BRCA1, CALM2, CALM3, CALR, CAPRIN1, CARD9, CAV1, CAVIN1, CAVIN3, CBL,
CCND3, CCT5, CCT7, CD4, CD47, CDA, CDC42, CDH1, CDK5RAP3, CDK9, CDKN1A, CEBPB, CENPB, CERK, CHD2, CIAO1, CLN6, COL3A1, COPS5, COTL1, CPEB4, CREB3L2, CREBBP, CRK, CSNK2A1,
CSNK2A3, CST3, CSTB, CTSB, DAG1, DAZAP2, DDR1, DDRGK1, DEPTOR, DERL1, DHPS, DPYSL3, DTNBP1, DVL2, EEF1D, EFS, EGFR, EGR1, EIF4B, EIF4G1, ELAVL1, EP300, EPS8L2, ERBB2, ERBB3,
ESR1, ETV5, EZR, FABP3, FAIM2, FANCI, FAS, FBLIM1, FBLN2, FCGRT, FERMT2, FGFR2, FLCN, FLNA, FLOT1, FN1, FYN, FZR1, GABARAP, GAPDH, GLI1, GM2A, GNA12, GNAQ, GNAZ,
GPR146, GRB10, GRB2, GSN, GSS, GTF3C4, H2AX, HDAC2, HDAC3, HDAC4, HDAC7, HEXA, HGS, HIF1A, HIVEP1, HK1, HLX, HNF1A, HNF4A, HNRNPM, HPCAL1, HPRT1, HSP90AA1, HSP90AA4P, HSP90AB1,
HSP90AB3P, HSPE1, HSPG2, HVCN1, ID2, IL10, IL10RB, IL4, IL4R, ILF3, INPP5D, IQSEC2, ITGA3, ITM2C, JAK2, JUP, KAT2B, KAT5, KCNAB2, KDR, LAMA5, LAMTOR3, LAMTOR5, LCK, LDLRAP1,
LMNA, LOXL2, LRP2, LRP2BP, LRRC41, LYL1, MAF1, MAGED1, MAML1, MAP1LC3A, MAP1LC3B, MAP1LC3B2, MAP3K1, MAP3K7, MAPK1, MAPK3, MAPK6, MDM2, MEF2D, MEGF10, MOGAT2, MRPL53, MTHFD1L, MTOR, MUC1,
MXD1, MYBBP1A, MYH9, NBR1, NCK1, NDEL1, NEDD4, NEDD8, NENF, NEO1, NHLRC1, NIBAN2, NOTCH1, NPM1, NR1D1, NR4A1, NUDCD2, NUP205, OSBPL9, PALM, PAN2, PAXIP1, PCK1, PCLAF, PCNA,
PDCD10, PDIA3, PDLIM2, PDXK, PHB2, PHF8, PIAS3, PIM1, PIM3, PIN1, PLIN3, PLK1, PLTP, PML, POLI, POLR2F, POMC, POT1, PPA1, PPP2R1A, PRDM8, PRDX1, PRKCD, PROCR, PTCH1,
PTGIS, PTGS1, PTK2, PTPN11, PTPRO, PXN, RAB22A, RAB31, RAB8B, RARA, RASA1, REEP6, RGS4, RHOA, RNF114, RNF41, ROPN1L, RPL29, RPL3, RPL7, RPS14, RPS16, RPS20, RPS27A, RPS6KA1,
RPS6KA5, RPSA, RPSA2, RSBN1, RUBCN, RUNX3, RXRA, RYK, S100A8, SARNP, SEPTIN2, SEPTIN4, SEPTIN5, SEPTIN8, SESN2, SH2B3, SH3GL2, SH3KBP1, SHC1, SHMT1, SIRT5, SLC23A2, SLC39A3, SLC44A1, SLC8B1,
SLU7, SMAD2, SMAD3, SMAD5, SMC3, SMURF1, SNAPIN, SNCA, SNRNP200, SNRNP40, SNX1, SOCS5, SOCS7, SORBS3, SP1, SPARC, SPTAN1, SPTB, SQSTM1, SRC, STARD4, STAT1, STAT3, STAT5A, STAT6,
STK32C, STRA6, STRN, STX7, SUMO2, SUN2, SYK, SYNE1, TADA3, TARS1, TBC1D9B, TBCK, TCN2, TERF2, TET2, TGFBR2, TGM2, THBS1, TINAGL1, TIPARP, TJP1, TK1, TLE1, TMEM176A, TMEM63A,
TMEM86A, TMEM8B, TP53, TP53BP1, TRIM32, TRIP6, TSG101, TUBG1, TUBG2, TXNDC17, UBB, UBC, UBD, UBE2E1, UBE2E2, UBE2H, UBE2I, UBE2U, UBE3C, UBQLN1, UBQLN4, UBR5, UNC119, USF2, USP22,
USP5, VAPA, VAPB, VCL, VDAC1, VDR, VEGFC, VHL, VKORC1, VTA1, WIPI1, WWTR1, XRCC5, XRCC6, YWHAB, YWHAE, YWHAQ, YWHAZ, ZFAND3, ZNF579, ZNF703, ZYX

Gene set: Genes Up-Regulated In Neuro2a Htt25Q-ni Vs Htt72Q-ni Vs Htt72Q-i: Transcriptional Signature 4 PMID28743452
Study: PMID:28743452
